Organism: Homo sapiens
Source: Enrichr library Proteomics Drug Atlas 2023
Set type: proteins whose abundance changes after treatment with a compound
Resource: https://www.nature.com/articles/s41587-022-01539-0

Up-regulated or higher (144):
LRFN4 CACHD1 RNF146 HPS4 ZFPM1 ABHD4 MYT1 EEF1A1 SCNN1A HACD1 PFKFB1 UNC13A NDFIP2 ANKEF1 IER5 ESYT2 IER3IP1 NALCN DNAJB9 ERICH1 MRPS11 HIVEP2 CTNND2 CYP2U1 SLC26A11
MOB1B NEIL3 PLEKHJ1 ZDHHC23 CCDC9B CEP72 CENPH PARP8 HIPK2 ZFP37 SEPTIN4 ATP6V0D1 DDN MCOLN1 RITA1 MAGEA2 SLC30A6 RPL36AL ABCA7 RMDN2 PCTP DUSP22 ZNF669 GPN3 LMLN
CYB5B PON3 ZNF395 PRKRIP1 RNF145 MIS12 TRMT112 RNF4 NOL12 OSGIN2 RAD54L AXIN2 S100A5 LTBP1 PROSER3 CKM SCLT1 FBXO44 SET FCHO1 WNT10B GLMP TIPE1 SLC2A13 HACE1
HES1 ETV3 HEMK2 FJX1 ZNF101 AUNIP VMA21 PCDHGA10 N4BP2L2 ZNF224 OSCP1 MYH13 PEX12 PDP2 TEN1 ADGRE2 ASB8 GATA2 JDP2 IFNAR1 LUC7L2 RNF6 MYZAP HOXB4 CCND3
EPB41L1 ROR1 SOX7 SETD9 KLHL29 KPNA5 SVBP PAQR7 CYP24A1 SUMO1 DCBLD1 SESN1 MFSD6 LMX1B ARSK ZNF136 CROCC2 TMEM222 COQ10B DESI2 RNPEPL1 RAB27B ALPK3 SNRPF PTBP1
RMI2 STARD4 ZBTB4 WDR20 DYNLL1 TOMM7 ELFN1 NAA80 CREG1 RTN4RL2 RUNDC1 SPRED2 TRIM62 CCDC15 PRKAA2 CAV2 EPHA4 USP28 TBC1D12

Down-regulated or lower (144):
- ABCC10 (ATP binding cassette subfamily C member 10)
- ABLIM3 (actin binding LIM protein family member 3)
- ADAMTS7 (ADAM metallopeptidase with thrombospondin type 1 motif 7)
- AGAP2 (ArfGAP with GTPase domain, ankyrin repeat and PH domain 2)
- ANGPTL4 (angiopoietin like 4)
- ARFGAP3 (ARF GTPase activating protein 3)
- ARSD (arylsulfatase D)
- ATE1 (arginyltransferase 1)
- ATP6V0A1 (ATPase H+ transporting V0 subunit a1)
- ATP9A (ATPase phospholipid transporting 9A)
- B3GNT3 (UDP-GlcNAc:betaGal beta-1,3-N-acetylglucosaminyltransferase 3)
- BACH2 (BACH transcriptional regulator 2)
- BCO2 (beta-carotene oxygenase 2)
- BORCS6 (BLOC-1 related complex subunit 6)
- BRWD3 (bromodomain and WD repeat domain containing 3)
- BSDC1 (BSD domain containing 1)
- CACNA1A (calcium voltage-gated channel subunit alpha1 A)
- CASP10 (caspase 10)
- CD22 (CD22 molecule)
- CDKN1B (cyclin dependent kinase inhibitor 1B)
- CEP57 (centrosomal protein 57)
- CFAP410 (cilia and flagella associated protein 410)
- CLSTN3 (calsyntenin 3)
- COL6A3 (collagen type VI alpha 3 chain)
- COX19 (cytochrome c oxidase assembly factor COX19)
- CPN1 (carboxypeptidase N subunit 1)
- CSNK1A1L (casein kinase 1 alpha 1 like)
- CYP51A1 (cytochrome P450 family 51 subfamily A member 1)
- DCLRE1A (DNA cross-link repair 1A)
- DCP1B (decapping mRNA 1B)
- DISP1 (dispatched RND transporter family member 1)
- DNAH9 (dynein axonemal heavy chain 9)
- DNAJC5 (DnaJ heat shock protein family (Hsp40) member C5)
- EIF2B4 (eukaryotic translation initiation factor 2B subunit delta)
- EIF4EBP1 (eukaryotic translation initiation factor 4E binding protein 1)
- EMC10 (ER membrane protein complex subunit 10)
- ENPP5 (ectonucleotide pyrophosphatase/phosphodiesterase family member 5)
- ENSA (endosulfine alpha)
- ERMARD (ER membrane associated RNA degradation)
- EVL (Enah/Vasp-like)
- EXPH5 (exophilin 5)
- F13A1 (coagulation factor XIII A chain)
- FAM219A (family with sequence similarity 219 member A)
- FBXW5 (F-box and WD repeat domain containing 5)
- FSD1L (fibronectin type III and SPRY domain containing 1 like)
- FTH1 (ferritin heavy chain 1)
- GEMIN2 (gem nuclear organelle associated protein 2)
- GEMIN6 (gem nuclear organelle associated protein 6)
- GGACT (gamma-glutamylamine cyclotransferase)
- GIN1 (gypsy retrotransposon integrase 1)
- GK5 (glycerol kinase 5)
- GLRX (glutaredoxin)
- H1-2 (H1.2 linker histone, cluster member)
- HDDC3 (HD domain containing 3)
- ICAM5 (intercellular adhesion molecule 5)
- IQCJ-SCHIP1 (IQCJ-SCHIP1 readthrough)
- IRX4 (iroquois homeobox 4)
- JPT1 (Jupiter microtubule associated homolog 1)
- KIAA0232 (KIAA0232)
- KIAA1958 (KIAA1958)
- KLF2 (KLF transcription factor 2)
- KLK7 (kallikrein related peptidase 7)
- KMT5B (lysine methyltransferase 5B)
- KPTN (kaptin, actin binding protein)
- LCP1 (lymphocyte cytosolic protein 1)
- LRP1 (LDL receptor related protein 1)
- LRRFIP1 (LRR binding FLII interacting protein 1)
- MAGEA12 (MAGE family member A12)
- MRPL52 (mitochondrial ribosomal protein L52)
- MSANTD3 (Myb/SANT DNA binding domain containing 3)
- MT1X (metallothionein 1X)
- MTHFR (methylenetetrahydrofolate reductase)
- NDEL1 (nudE neurodevelopment protein 1 like 1)
- NFYB (nuclear transcription factor Y subunit beta)
- NRBF2 (nuclear receptor binding factor 2)
- NRXN3 (neurexin 3)
- P2RX4 (purinergic receptor P2X 4)
- PDE2A (phosphodiesterase 2A)
- PDGFA (platelet derived growth factor subunit A)
- PER2 (period circadian regulator 2)
- PIP (prolactin induced protein)
- PIP4P2 (phosphatidylinositol-4,5-bisphosphate 4-phosphatase 2)
- PPP1R2B (PPP1R2 family member B)
- PSMC1 (proteasome 26S subunit, ATPase 1)
- PTTG1IP (PTTG1 interacting protein)
- RCN1 (reticulocalbin 1)
- RFXAP (regulatory factor X associated protein)
- RNF13 (ring finger protein 13)
- S100A16 (S100 calcium binding protein A16)
- S100A3 (S100 calcium binding protein A3)
- SAMD12 (sterile alpha motif domain containing 12)
- SAMD8 (sterile alpha motif domain containing 8)
- SDC1 (syndecan 1)
- SDHAF4 (succinate dehydrogenase complex assembly factor 4)
- SELENOK (selenoprotein K)
- SESN2 (sestrin 2)
- SGCE (sarcoglycan epsilon)
- SGTB (small glutamine rich tetratricopeptide repeat co-chaperone beta)
- SH2B3 (SH2B adaptor protein 3)
- SLC10A4 (solute carrier family 10 member 4)
- SLC19A2 (solute carrier family 19 member 2)
- SLC4A3 (solute carrier family 4 member 3)
- SMTN (smoothelin)
- SNAP23 (synaptosome associated protein 23)
- SPATA33 (spermatogenesis associated 33)
- SRRD (SRR1 domain containing)
- SRSF9 (serine and arginine rich splicing factor 9)
- ST7 (suppression of tumorigenicity 7)
- STC2 (stanniocalcin 2)
- SVIP (small VCP interacting protein)
- TAF10 (TATA-box binding protein associated factor 10)
- TBC1D25 (TBC1 domain family member 25)
- TESC (tescalcin)
- TIMM8A (translocase of inner mitochondrial membrane 8A)
- TMEM161B (transmembrane protein 161B)
- TMEM41B (transmembrane protein 41B)
- TRIM68 (tripartite motif containing 68)
- TSC22D4 (TSC22 domain family member 4)
- TSPYL2 (TSPY like 2)
- UBE2F (ubiquitin conjugating enzyme E2 F (putative))
- UBXN1 (UBX domain protein 1)
- UPRT (uracil phosphoribosyltransferase homolog)
- UQCRB (ubiquinol-cytochrome c reductase binding protein)
- VCPKMT (valosin containing protein lysine methyltransferase)
- VIM (vimentin)
- WTAP (WT1 associated protein)
- YAE1 (YAE1 maturation factor of ABCE1)
- YPEL5 (yippee like 5)
- ZBTB25 (zinc finger and BTB domain containing 25)
- ZC3H6 (zinc finger CCCH-type containing 6)
- ZFP30 (ZFP30 zinc finger protein)
- ZNF160 (zinc finger protein 160)
- ZNF22 (zinc finger protein 22)
- ZNF33A (zinc finger protein 33A)
- ZNF362 (zinc finger protein 362)
- ZNF397 (zinc finger protein 397)
- ZNF444 (zinc finger protein 444)
- ZNF503 (zinc finger protein 503)
- ZNF581 (zinc finger protein 581)
- ZNF658 (zinc finger protein 658)
- ZNF711 (ZFX family zinc finger ZNF711)
- ZNF766 (zinc finger protein 766)
- ZNF805 (zinc finger protein 805)
- ZYX (zyxin)

Set: TCS-OX2-29
